# CPC020 HT29 6H-BRD-K06750613-10.0

Organism: Homo sapiens
Source: Enrichr library LINCS L1000 Chem Pert
Set type: genes differentially expressed after treatment with a drug or compound
Resource: https://clue.io/

Up-regulated or higher (75):
- BCL7C (BAF chromatin remodeling complex subunit BCL7C)
- AK2 (adenylate kinase 2)
- ANXA2P2 (annexin A2 pseudogene 2)
- SPAG7 (sperm associated antigen 7)
- CDHR1 (cadherin related family member 1)
- DNAH6 (dynein axonemal heavy chain 6)
- ARFGEF1 (ARF guanine nucleotide exchange factor 1)
- ANAPC5 (anaphase promoting complex subunit 5)
- ARL3 (ARF like GTPase 3)
- ABI2 (abl interactor 2)
- DTL (denticleless E3 ubiquitin protein ligase adapter)
- CGREF1 (cell growth regulator with EF-hand domain 1)
- ANKRD2 (ankyrin repeat domain 2)
- DUSP7 (dual specificity phosphatase 7)
- ERLIN1 (ER lipid raft associated 1)
- CALM2 (calmodulin 2)
- DENND3 (DENN domain containing 3)
- POU5F1P4 (POU class 5 homeobox 1 pseudogene 4)
- CBLL1 (Cbl proto-oncogene like 1)
- CCND2 (cyclin D2)
- VWA7 (von Willebrand factor A domain containing 7)
- CALU (calumenin)
- GTF2H3 (general transcription factor IIH subunit 3)
- FOSL2 (FOS like 2, AP-1 transcription factor subunit)
- CLEC4A (C-type lectin domain family 4 member A)
- TP53BP1 (tumor protein p53 binding protein 1)
- GNAI2 (G protein subunit alpha i2)
- ADH5 (alcohol dehydrogenase 5 (class III), chi polypeptide)
- TCP11L1 (t-complex 11 like 1)
- EIF3A (eukaryotic translation initiation factor 3 subunit A)
- APEH (acylaminoacyl-peptide hydrolase)
- ATP6V0A1 (ATPase H+ transporting V0 subunit a1)
- CA14 (carbonic anhydrase 14)
- VAV3 (vav guanine nucleotide exchange factor 3)
- PCDH1 (protocadherin 1)
- ELP4 (elongator acetyltransferase complex subunit 4)
- NEU2 (neuraminidase 2)
- ATF4 (activating transcription factor 4)
- ZNF821 (zinc finger protein 821)
- P2RY2 (purinergic receptor P2Y2)
- CAPN10 (calpain 10)
- AGK (acylglycerol kinase)
- PSMA7 (proteasome 20S subunit alpha 7)
- DENR (density regulated re-initiation and release factor)
- FRS2 (fibroblast growth factor receptor substrate 2)
- ZNF83 (zinc finger protein 83)
- CCDC6 (coiled-coil domain containing 6)
- TSKU (tsukushi, small leucine rich proteoglycan)
- ZNF91 (zinc finger protein 91)
- HIGD1B (HIG1 hypoxia inducible domain family member 1B)
- ELK1 (ETS transcription factor ELK1)
- ANXA2P1 (annexin A2 pseudogene 1)
- CAPN1 (calpain 1)
- ACTB (actin beta)
- BIRC2 (baculoviral IAP repeat containing 2)
- ATP2C1 (ATPase secretory pathway Ca2+ transporting 1)
- IDUA (alpha-L-iduronidase)
- PTGDR (prostaglandin D2 receptor)
- CASKIN2 (CASK interacting protein 2)
- CRYZ (crystallin zeta)
- CFH (complement factor H)
- DPM2 (dolichyl-phosphate mannosyltransferase subunit 2, regulatory)
- RAP1GAP (RAP1 GTPase activating protein)
- ANGEL2 (angel homolog 2)
- DPM3 (dolichyl-phosphate mannosyltransferase subunit 3, regulatory)
- GNAO1 (G protein subunit alpha o1)
- TP53 (tumor protein p53)
- DKFZP434A062 (uncharacterized LOC26102)
- PKP3 (plakophilin 3)
- ETV2 (ETS variant transcription factor 2)
- C2CD5 (C2 calcium dependent domain containing 5)
- DUSP22 (dual specificity phosphatase 22)
- CCNA2 (cyclin A2)
- DNAJC6 (DnaJ heat shock protein family (Hsp40) member C6)
- NPHP4 (nephrocystin 4)

Down-regulated or lower (88):
- AGFG2 (ArfGAP with FG repeats 2)
- MCTP1 (multiple C2 and transmembrane domain containing 1)
- FUBP3 (far upstream element binding protein 3)
- HLA-DRA (major histocompatibility complex, class II, DR alpha)
- CBLB (Cbl proto-oncogene B)
- EPO (erythropoietin)
- AP1M2 (adaptor related protein complex 1 subunit mu 2)
- FKBP4 (FKBP prolyl isomerase 4)
- GBP1 (guanylate binding protein 1)
- APOE (apolipoprotein E)
- MACF1 (microtubule actin crosslinking factor 1)
- AQP1 (aquaporin 1 (Colton blood group))
- CLPTM1 (CLPTM1 regulator of GABA type A receptor forward trafficking)
- CORO1A (coronin 1A)
- COBLL1 (cordon-bleu WH2 repeat protein like 1)
- EED (embryonic ectoderm development)
- CR2 (complement C3d receptor 2)
- DDX6 (DEAD-box helicase 6)
- BBIP1 (BBSome interacting protein 1)
- GAS2 (growth arrest specific 2)
- CHMP6 (charged multivesicular body protein 6)
- CSNK1A1 (casein kinase 1 alpha 1)
- EDA (ectodysplasin A)
- CD46 (CD46 molecule)
- ABCA5 (ATP binding cassette subfamily A member 5)
- GABRQ (gamma-aminobutyric acid type A receptor subunit theta)
- ABCA6 (ATP binding cassette subfamily A member 6)
- FLNB (filamin B)
- AIP (AHR interacting HSP90 co-chaperone)
- PRPF18 (pre-mRNA processing factor 18)
- BATF (basic leucine zipper ATF-like transcription factor)
- DOCK5 (dedicator of cytokinesis 5)
- BMP1 (bone morphogenetic protein 1)
- SMNDC1 (survival motor neuron domain containing 1)
- DDO (D-aspartate oxidase)
- ADRB1 (adrenoceptor beta 1)
- GAD1 (glutamate decarboxylase 1)
- YRDC (yrdC N6-threonylcarbamoyltransferase domain containing)
- FAM149B1 (family with sequence similarity 149 member B1)
- CA5B (carbonic anhydrase 5B)
- CNTRL (centriolin)
- SESN1 (sestrin 1)
- CCN2 (cellular communication network factor 2)
- ABHD2 (abhydrolase domain containing 2, acylglycerol lipase)
- FBXO9 (F-box protein 9)
- FGF5 (fibroblast growth factor 5)
- NCK2 (NCK adaptor protein 2)
- CHI3L1 (chitinase 3 like 1)
- ITGA8 (integrin subunit alpha 8)
- TNIP1 (TNFAIP3 interacting protein 1)
- DIPK2B (divergent protein kinase domain 2B)
- TBX19 (T-box transcription factor 19)
- NREP (neuronal regeneration related protein)
- F2R (coagulation factor II thrombin receptor)
- EXOSC2 (exosome component 2)
- LPGAT1 (lysophosphatidylglycerol acyltransferase 1)
- DRC4 (dynein regulatory complex subunit 4)
- AKR1B1 (aldo-keto reductase family 1 member B)
- FCMR (Fc mu receptor)
- GRIA3 (glutamate ionotropic receptor AMPA type subunit 3)
- ATP2B3 (ATPase plasma membrane Ca2+ transporting 3)
- DICER1 (dicer 1, ribonuclease III)
- EDA2R (ectodysplasin A2 receptor)
- PKLR (pyruvate kinase L/R)
- BDH2 (3-hydroxybutyrate dehydrogenase 2)
- GABRE (gamma-aminobutyric acid type A receptor subunit epsilon)
- AIF1 (allograft inflammatory factor 1)
- HLA-B (major histocompatibility complex, class I, B)
- TIMM9 (translocase of inner mitochondrial membrane 9)
- FAM153A (family with sequence similarity 153 member A)
- APOC2 (apolipoprotein C2)
- GH1 (growth hormone 1)
- CCPG1 (cell cycle progression 1)
- GRAMD4 (GRAM domain containing 4)
- GNA11 (G protein subunit alpha 11)
- FAM120A (family with sequence similarity 120 member A)
- DTNA (dystrobrevin alpha)
- SH3BP5 (SH3 domain binding protein 5)
- ARHGAP29 (Rho GTPase activating protein 29)
- TCERG1 (transcription elongation regulator 1)
- NPC1 (NPC intracellular cholesterol transporter 1)
- BZW1 (basic leucine zipper and W2 domains 1)
- CACNA1I (calcium voltage-gated channel subunit alpha1 I)
- MRPL19 (mitochondrial ribosomal protein L19)
- CALU (calumenin)
- DPP6 (dipeptidyl peptidase like 6)
- BSPRY (B-box and SPRY domain containing)
- ARF1 (ARF GTPase 1)
